Gene list: CPC007 A375 24H-ncgc00188700-01-10.0
Species: Homo sapiens
Database: Enrichr library LINCS L1000 Chem Pert
Set type: genes differentially expressed after treatment with a drug or compound
Resource: https://clue.io/

Up-regulated or higher (125):
TANC2, AAK1, BTF3P11, ATP6V0C, ZNF84, UBE2C, LAP3, RTN3, ANXA11, LAMB4, TM4SF1, IGHM, NR0B1, NPR2, APOOL, TBC1D1, MTCL1, AOX1, TCERG1, UBQLN2, PSORS1C2, ZSCAN12, CCDC6, CCDC59, ADAM28,
EDA, XPNPEP2, ZNRF4, BAHCC1, IRS4, UTP14A, HDC, CCND1, POLR1HASP, PTK2B, DICER1, AKR1B1, APOE, TALDO1, PRCP, ZNF839, ALDH3A2, OAT, AGPAT1, ADCY2, INF2, AKR1C2, HNF4G, SOS2, CUL4B,
HAVCR1, IER3, CNMD, C5, CDHR1, KLHL27, DNMT3L, CAPN10, PRKAG2, ZRSR2, COPS8, AFF1, AASS, HUNK, JPT2, GPC4, PGAM1, ZNF512B, INTS9, ASRGL1, BRD3OS, CDH3, NAP1L1, SLC27A3, COPS7B,
AP2S1, ZNF646, TAF4, ITGB5, DDX28, POLR2I, PATJ, GUF1, MARS1, CAST, ABR, CCL25, ZNHIT2, AQP1, C11orf71, DCUN1D4, DLGAP2, MAPRE3, CHD8, ZNHIT1, MLEC, ARHGEF3, FBXO9, KDM3A, JAG2,
ZZEF1, DTNA, ANKRD26, CEP104, ZYX, CA14, ATP5F1D, PCNA, ATP1B1, NPRL3, SYNGR3, CEP72, ASPN, ZSCAN16, YME1L1, LDLRAP1, ZP2, NR0B2, MRM1, SMC1A, KLK10, ALDH7A1, SIGLEC8, NCR1, ZNF93

Down-regulated or lower (77):
- DRD1 (dopamine receptor D1)
- PUF60 (poly(U) binding splicing factor 60)
- KCNN2 (potassium calcium-activated channel subfamily N member 2)
- FAM135A (family with sequence similarity 135 member A)
- OXCT1 (3-oxoacid CoA-transferase 1)
- CIB2 (calcium and integrin binding family member 2)
- ZNF862 (zinc finger protein 862)
- CHD3 (chromodomain helicase DNA binding protein 3)
- SLC2A6 (solute carrier family 2 member 6)
- NRXN2 (neurexin 2)
- CPNE6 (copine 6)
- ADCY2 (adenylate cyclase 2)
- ETF1 (eukaryotic translation termination factor 1)
- MYO1F (myosin IF)
- ATP8B2 (ATPase phospholipid transporting 8B2)
- GRK3 (G protein-coupled receptor kinase 3)
- NALF2 (NALCN channel auxiliary factor 2)
- TEDC2 (tubulin epsilon and delta complex 2)
- PPP1R7 (protein phosphatase 1 regulatory subunit 7)
- ZNF83 (zinc finger protein 83)
- FOXO3 (forkhead box O3)
- EBP (EBP cholestenol delta-isomerase)
- GHITM (growth hormone inducible transmembrane protein)
- DNAJB5 (DnaJ heat shock protein family (Hsp40) member B5)
- COL10A1 (collagen type X alpha 1 chain)
- CTSE (cathepsin E)
- ZNF821 (zinc finger protein 821)
- CDK1 (cyclin dependent kinase 1)
- CEACAM5 (CEA cell adhesion molecule 5)
- POU4F3 (POU class 4 homeobox 3)
- ITCH (itchy E3 ubiquitin protein ligase)
- DUSP4 (dual specificity phosphatase 4)
- COL16A1 (collagen type XVI alpha 1 chain)
- ABCD1 (ATP binding cassette subfamily D member 1)
- DDX3X (DEAD-box helicase 3 X-linked)
- GP2 (glycoprotein 2)
- NPRL3 (NPR3 like, GATOR1 complex subunit)
- PPIG (peptidylprolyl isomerase G)
- SLC1A4 (solute carrier family 1 member 4)
- SYNRG (synergin gamma)
- BCL7A (BAF chromatin remodeling complex subunit BCL7A)
- CACNA1C (calcium voltage-gated channel subunit alpha1 C)
- NISCH (nischarin)
- GREM1 (gremlin 1, DAN family BMP antagonist)
- DCAF8 (DDB1 and CUL4 associated factor 8)
- NT5DC2 (5'-nucleotidase domain containing 2)
- DLD (dihydrolipoamide dehydrogenase)
- FAM53B (family with sequence similarity 53 member B)
- SHC1 (SHC adaptor protein 1)
- RPN1 (ribophorin I)
- PTPN1 (protein tyrosine phosphatase non-receptor type 1)
- NTRK2 (neurotrophic receptor tyrosine kinase 2)
- HDLBP (high density lipoprotein binding protein)
- ASGR2 (asialoglycoprotein receptor 2)
- PPP2R5A (protein phosphatase 2 regulatory subunit B'alpha)
- LINC00574 (long independently transcribed non-coding RNA 574)
- PEBP1 (phosphatidylethanolamine binding protein 1)
- MIR9-1HG (MIR9-1 host gene)
- RMC1 (regulator of MON1-CCZ1)
- EYA2 (EYA transcriptional coactivator and phosphatase 2)
- PPP1R17 (protein phosphatase 1 regulatory subunit 17)
- ETHE1 (ETHE1 persulfide dioxygenase)
- DHRS2 (dehydrogenase/reductase 2)
- PIP4K2B (phosphatidylinositol-5-phosphate 4-kinase type 2 beta)
- RADX (RPA1 related single stranded DNA binding protein, X-linked)
- CYP1A1 (cytochrome P450 family 1 subfamily A member 1)
- FGA (fibrinogen alpha chain)
- RPL23AP7 (ribosomal protein L23a pseudogene 7)
- PIGB (phosphatidylinositol glycan anchor biosynthesis class B)
- COL11A1 (collagen type XI alpha 1 chain)
- CLDN18 (claudin 18)
- NUCB1 (nucleobindin 1)
- KIFBP (kinesin family binding protein)
- ART3 (ADP-ribosyltransferase 3 (inactive))
- PIK3R3 (phosphoinositide-3-kinase regulatory subunit 3)
- APC2 (APC regulator of Wnt signaling pathway 2)
- STAT5B (signal transducer and activator of transcription 5B)
